# Mouse spinal cord 6 months vs 18 months GDS1280 aging:2

Organism: Mus musculus
Source: Enrichr library Aging Perturbations from GEO
Set type: genes differentially expressed between older and younger samples
Resource: http://www.ncbi.nlm.nih.gov/geo/

Up-regulated or higher (350):
Abhd17a, Abhd4, Ahnak, Alas2, Ankrd13a, Anp32a, Anp32b, Anxa3, Anxa5, Apod, Apoe, Aprt, Arf1, Arhgdia, Arhgdib, Atp1b3, Atp5mc2, Atp5pb, Atpaf1, B2m, Bcas1, Becn1, Bhlhe41, Bpgm, Bpnt2,
Btf3, Btg1, C1qa, C1qb, C1qc, C1s1, C3, C4a, Cab39, Calb2, Calr, Canx, Ccdc90b, Cct5, Cd164, Cd48, Cd53, Cd59a, Cd63, Cd68, Cd74, Cfh, Chmp5, CKMT1B, Clstn1,
Cltc, Clu, Cmpk1, Cnn3, Copa, Cox4i1, Cox7a2l, Cp, Cpe, Crip2, Cryab, Csf1r, Cst3, Ctsa, Ctsb, Ctsd, Ctsh, Ctss, Ctsz, Cxcl14, Cyfip1, Dctn6, Ddost, Dgcr2, Dpp7,
Dtd1, Dusp3, Dync1li2, Eef1a1, Eef1b2, Eef1g, Efcab14, Efhd2, Eid1, Eif3m, Eif5, Etnk1, Evi2a, Fam120a, Fau, Fcer1g, Fcgr2b, Ftl1, Gaa, Gabarap, Gabarapl2, Gatm, Glo1, Glrx3, Gmfb,
Gnai2, Gng5, Gns, Golm1, Gpm6b, Gpnmb, Gpx1, Gpx3, Gpx4, Grn, Gsn, Gsta1, Gstm1, Gstp1, Habp4, Hbb, Hexb, Hmgb1, Hmgn1, Hmgn2, Hnrnpab, Hnrnph1, Hopx, Hoxd9, Hsd17b12,
Hsp90b1, Hspb1, Dap, Ifi27, Ifi30, Ifitm3, Ifngr1, Irf2bp2, Iscu, Itfg1, Itm2b, Kif5c, Lamp2, Laptm5, Lcn2, Ldhb, Lgals3, Lgals3bp, Lgmn, LOC100134871, LOC100360150, LOC100362049, LOC100362543, LOC100363838, LOC100910973,
LOC100912222, LOC257642, LOC287167, LOC498276, LOC679885, LOC688473, LOC689663, Lrrc58, Luc7l3, Lyz2, Map1a, Map4, Marcksl1, Matr3, Mgst1, Mink1, Mlc1, Morf4l1, Mrfap1, Mrpl55, mt-Nd3, MT2A, Mag, Psap, Myl12a,
Myl12b, Naca, Ncald, Nebl, Nedd4, Nek7, Nnat, Nono, Npc2, Npm1, Nsg2, Nucleolin, P4hb, Pabpc1, Pbx3, Pcgf5, Pcna, Pcnp, Pdpn, Pfn1, Pgam1, Phlpp1, Plek, Plekhb1, Plxnb2,
Pnp, Pnrc2, Polr2k, Ppib, Ppp1cc, Ppp2r5e, Prpf40b, Psenen, Psma6, Psmb4, Psmc2, Psme1, Ptges3, Ptpn11, Pttg1ip, Pycr2, Qdpr, Rab1a, Rad21, Ran, Rap1b, Rapgef2, Rchy1, RGD1311703, Rgs10,
RNASET2, Rpl10, Rpl10a, Rpl11, Rpl12, Rpl13a, Rpl14, Rpl17, Rpl18a, Rpl19, Rpl21, Rpl22, Rpl23a, Rpl26, Rpl27, Rpl27a, Rpl3, Rpl30, Rpl31, Rpl32, Rpl34, Rpl35, Rpl36al, Rpl36a, Rpl37, Rpl38,
Rpl4, Rpl5, Rpl6, Rpl7a, Rpl8, Rpl9, Rplp0, Rplp1, Rps10, Rps11, Rps12, Rps13, Rps14, Rps15a, Rps17, Rps18, Rps19, Rps2, Rps20, Rps21, Rps23, Rps24, Rps26, Rps27, Rps27a,
Rps28, Rps29, Rps3, Rps3a1, Rps4x, Rps5, Rps6, Rps7, Rps8, Rps9, Rpsa, RT1-BA, RT1-BB, RT1-DA, RT1-DB1, S100a10, S100a4, Sat1, Scd1, Scg5, Scoc, Sdhc, Sec11c, Selenop, Selenow,
Serinc3, Serping1, Sfr1, Sgk1, Slc16a1, Slc25a36, Slc44a2, SNRPEL1, Snx3, Spcs1, Srebf1, Srp14, Stag2, Stt3b, Stx12, Sub1, Sumo3, Sypl1, Tacc1, Tapt1, Tax1bp1, Tceal9, Tgfbr1, Thoc5, Timm8b,
Timp2, Tmem176a, Tmem176b, Tnk2, Tnpo1, Tns3, Tpp1, Tppp, Tpt1, Trak2, Trp53inp2, Tspan8, Tspyl1, Tubb2b, Tyrobp, Ube2o, Usp20, Vapa, Vim, Vps29, Wdr55, Ywhah, Zdhhc20, Zmynd11

Down-regulated or lower (250):
Abca2 Acly Acsl6 Acss2 Acta1 Actb Actn3 Agt Agtpbp1 Aldoa Aldoc Ank2 Anxa2 Ap2m1 Hap1 App Arhgef4 Atp1a2 Atp1b1 Atp1b2 Atp2a1 Atp5f1a Atp5f1d Atp6v0c B3galt5
Bcat1 Brsk1 Calm1 Calm2 Camk2g Cbx6 Cd81 Cd9 Cend1 Cfl1 Cisd1 Ckb Ckm Cntn1 Copz1 Cox5a Cox5b Cox6a1 Cox7a2 Cox7b Cox7c Cox8a Cs Cyp51 Dennd5a
Dhcr24 Dnm1 Dpysl2 Dync1h1 Dync1i2 Dynll1 Dynll2 Eif4h Eno1 Erh Ermp1 Fdps Fxyd7 G6pc3 Gabarapl1 Gamt Gapdh Gde1 Gdi1 Ghitm Glg1 Glrb Gltp Glud1 Glul
Gnas Got1 Gpr37l1 Gprasp1 Gprc5b Gstm5 Hacd3 Hcfc1r1 Hmgcs1 Hsp90ab1 Hspa12a Hspa5 Hspa8 Idi1 Ids Igfbp7 Insig1 Ipo9 Itm2c Klhl13 Laptm4a LOC100912446 LOC678880 LOC679823 LOC683751
Lss Fez1 Maged1 Magee1 Mal Map2k1 Mapk3 Mapk8ip1 Mapt Metrn Mog Pfn2 Mpz Msmo1 mt-Co1 mt-Co2 mt-Cytb mt-Nd1 mt-Nd2 Mt3 Mvb12b Myl1 Mylpf Ncdn Ncor2
Ndn Ndrg2 Ndrg4 Ndufa1 Ndufa12 Ndufa3 Ndufb4 Ndufb7 Ndufb9 Ndufc2 Ndufs5 Ndufv1 Nedd8 Nefh Nefl Nefm Nisch Cnp Nsf Ntsr2 Oaz1 Ociad1 Ogdh Oxr1 Padi2
Paqr6 Park7 Pcbp1 Pebp1 Pfkm Pllp Ppia Prdx6 Mbp Prnp Prpf19 Psat1 Psma7 Psmc4 Psmc5 Ptgds Pmp22 Pygb Pygm Rab28 Rab2a Rac1 Rasgrf1 Reep1 Retreg3
RGD1307100 Rhoa Rhot1 Rit2 Rnd2 Rps16 Rragb Rtn1 Rtn3 Rtn4 S100a16 S100b Samm50 Sc5d Scd1 Sdhb Secisbp2l Selenot Sema4d Serinc1 Serpine2 Spp1 Sh3glb2 Sirt2 Slc22a17
Slc25a1 Slc25a3 Slc25a4 Slc25a5 Slc30a3 Slc6a9 Smox Snap25 Snhg11 Acat2 Sparcl1 Sptan1 Sqle Stard3nl Stmn2 Stmn4 Stx1b Stxbp1 Sult4a1 Syn1 Syp Tcf25 Tecr Tmbim6 Tmem47
Tmem59 Tnnc2 Tnni2 Tnnt3 Tollip Tom1l2 Tril Tsc22d1 Tsc22d3 Tsnax Tspan7 Tspyl4 Tst Ttc3 Ttyh3 Tuba1c Uba1 Ubb Ugt8a Uqcrq Vamp3 Vdac1 Vsnl1 Zdhhc9 Zwint

Study: GDS1280
